N-methylquipazine
Homo sapiens, Enrichr library LINCS L1000 Chem Pert Consensus Sigs

Set type: genes differentially expressed after treatment with a drug or compound
Resource: https://maayanlab.cloud/sigcom-lincs/#/Download

Up-regulated or higher (246):
SFPQ, COL18A1, MCAM, HNRNPD, C3, CCL20, PUF60, NEDD9, WFDC1, F2R, SRGN, CARD10, CAVIN2, PSAT1, COL1A2, EPCAM, CHD4, DDX5, CLEC11A, DDX3Y, NAAA, NAT1, ICAM2, MECOM, CBX3,
TXNDC15, CPOX, CLDND1, CCT6A, CNIH4, IL1R1, MMP10, HACD3, CLDN1, CXADR, FGFR3, FGFR2, PTGS2, SLC27A2, PIR, PPP1R16B, CRIP1, CENPM, FOLR1, COXFA4, ATG3, LGALS3BP, APOA1, PSPH, CDK6,
SLC12A2, EIF2S3, TBC1D8, IFI6, SMAD6, IARS2, OIP5, DKK3, ALDH1A1, MDK, BCAP31, CHAC1, GSR, NDUFA8, PIGP, TPGS2, MTERF3, RELN, SCGB2A1, SORD, PALMD, ASH2L, MSLN, THYN1, BTBD3,
METTL5, SOX17, LSM5, ZDHHC6, ASB9, CPM, EIF5A, CDKN2C, CH25H, MUC16, CHP1, YWHAB, VWF, DLK1, SPRY1, PRPS2, RESF1, ZNF587, RGCC, ZW10, BPHL, LAP3, HNRNPL, CASP10, TDP2,
GGCT, TOX3, NPY, TFF3, GPX2, PAK1IP1, TNS3, OGN, KLF5, XPO7, RWDD3, PTGER2, NUP85, PRPF4, BIK, GMDS, A2M, CCNB2, KLHL23, GJA4, MYH11, RAPGEF5, DDHD2, SLC3A1, FKBP9,
APOB, CACYBP, CKS2, COLEC11, TOB1, CLN5, SLC30A1, PCSK5, NFU1, RPS4Y1, ADD3, CD320, FRZB, OLFM4, FABP1, F2RL1, CFH, CLEC2B, LGALS4, E2F3, ZNF586, PRRC2C, PSMD10, PODXL, TSPAN8,
IL27RA, RLN1, SCNN1A, ST18, NFE2L3, BMP6, AGPS, BIRC3, TGIF2, UPF3A, MYRF, TIMM17B, CDR2L, COL9A3, BHLHE41, TYMS, FAM222B, CP, FABP6, LIMS1, BRD2, TM9SF3, ARFGEF1, SLC35A5, ECI2,
PRDX4, CXCL9, HSPG2, ASRGL1, SLCO3A1, STT3A, CLU, MYH10, FTH1, TUBB, MAOB, SPINK1, PTCH1, KDM5D, HNRNPA2B1, CYP4B1, BST2, CHMP4A, TMEM50B, CYCS, RBM15, TMEM14B, ZNF160, ARL6IP1, FANCG,
SERPINB6, NUTF2, ITPR3, STAR, TEK, BAG4, CD93, ADIRF, GTPBP3, VIL1, TCIM, RRP8, ITM2A, NQO2, PTDSS1, LGR5, ID1, SSR1, EAF2, RAMP1, FNBP1, MAGEA3, DACH1, NR2F1, HELLS,
RBBP4, CFI, FILIP1L, SERPINA1, CASP2, MAGEA6, FOXF1, COL4A2, RAB40B, TRH, MARCKSL1, C7, CCDC86, EIF1AY, TGFBR2, AOC3, ITGA6, SLC1A4, DPYSL3, PSMB2, CEACAM5

Down-regulated or lower (245):
AACS, ABAT, ABCA5, ACADVL, ADAMTS5, ADCY2, ADM, AKR1B10, APOD, ARAP2, ARHGAP17, ARMCX1, ATP6V1D, BACH1, BAG3, BASP1, BBOX1, BLNK, BLVRB, BTG1, BZW2, CA12, CA2, CAP2, CAPG,
CCN1, CCNB1IP1, CD36, CD59, CHI3L2, CHPT1, CKAP4, CLCA4, CLIC3, CLNS1A, CLTB, COLEC12, CRABP2, CRCT1, CREB1, CRISP3, CST6, CTSZ, CYP1B1, DIP2C, DLST, DMXL2, DPYD, DSE, DSG3,
DST, EDN3, EFHD2, EIF4G3, EREG, FABP4, FABP7, FAM110B, FAM3C, FAP, FERMT2, FGF13, FGFBP1, FHL1, FKBP11, FMO2, FZD2, GABBR1, GALNT14, GAS1, GATM, GDPD3, GEM, GJA1, GLS,
GMFB, GNAS, GNG12, GPNMB, GPX3, GSAP, HAS2, HERPUD1, HMGCS1, HMOX1, HNMT, HOPX, HP, HSPA2, HSPA6, IDI1, IFRD2, IKZF1, IL1RN, IL6, INHBA, INSIG1, KAT2B, KCNS3, KCTD5,
KLF4, KLK11, KRT1, KRT14, KRT15, KRT16, KRT6A, KRT6B, KRT7, KRT81, LAT2, LIMA1, LOXL2, LPIN1, LRRC2, LTF, LYPD3, MAMLD1, MAP3K8, MAPK6, MCTP1, MGLL, MNDA, MREG, MRPS2,
MS4A1, MSMO1, MYL6B, NAMPT, NME4, NPC2, NUPR1, OAT, OLFML3, OPN3, OPTN, OXTR, PAK1, PAN2, PARD3, PAWR, PAX5, PDE4DIP, PDLIM5, PDZK1IP1, PFKM, PFKP, PGGHG, PHACTR2, PHLDA1,
PI3, PIM1, PITX1, PLIN2, PLK2, PLOD2, PNMA2, POSTN, PPP1R3C, PPP3CB, PRSS8, PTER, PTN, PTX3, RAB25, RASA4, RCAN1, RHCG, RHOBTB3, RIPOR2, RNASE6, RND3, RORA, RUBCNL, S100A12,
S100A14, S100A8, S100A9, SASH1, SCEL, SCGB2A2, SCUBE2, SELENBP1, SERPINB2, SERPINF1, SERPINH1, SFN, SIX2, SLC19A2, SLC24A3, SLC2A10, SLC2A5, SLC38A1, SLC46A3, SLC5A6, SLC75A1, SMAD1, SMARCA2, SMPDL3A, SOX11,
SPATS2L, SPOCK1, SPRR1A, SPRR1B, SPRR2B, SRC, SSBP2, STAT6, STC1, STC2, STK26, SUB1, TBC1D1, TCF4, TCF7L1, TCL1A, TENT5A, TFAP2C, TFPI2, TGFBI, TIMM9, TMEM158, TMPRSS11E, TNC, TNNT1,
TPBG, TPD52L1, TRIP10, TRIP6, TRPS1, TTC9, TUFT1, TWIST1, UBL3, UGDH, UGP2, VIM, WASHC4, WNT5B, WSB2, XYLT1, YBX3, ZIC1, ZNF750, ZNF91
